# Cerebral P301S Tau Ps19 GSE118473 1

Organism: Mus musculus
Source: Enrichr library RNAseq Automatic GEO Signatures Mouse
Set type: genes differentially expressed between conditions of a GEO RNA-seq study

Up-regulated or higher (250):
S100a6 Septin8 Sh3bgrl3 Slc6a1 Ube2j1 Chp1 mt-Nd1 Ninj1 Gm9830 mt-Nd2 Mt1 Fam149a Washc5 Lrrtm1 Pcbp2 Pecam1 Luzp2 Cryab Clstn3 Atp6-ps Apoe Ap2a1 Fn1 Gbp7 Osr1
Gnaz Sort1 Atp5f1d Aqp4 Gnas Iqsec1 Qser1 Slc19a3 Fads1 Orai1 Igfbp2 Gns Rnf126 Prep Rpl31-ps8 Gstp1 Adgra1 Ranbp1 Dbx2 Fxyd7 Apod Vtn Tril Crat Gstm1
Ide H4c4 Mrgprf Taf10 GM10718 Prdx6 Rtl8b Cd68 Prnp Usp7 Cnn3 Ftl1 Fas Grip2 Ptprz1 Gna12 Smap1 Apba2 Peds1 Polr1h Scaf8 Lgals9 Nutf2-ps1 Slc14a1 Taf9b
Bscl2 Rab3b Unc93b1 Lrp11 Rhoc Adipor1 Chchd10 Serpinf1 Sgms1 Hcfc1r1 Tomm34 Mapt Errfi1 Tnfrsf19 Ptgds Clptm1 Tgfbr2 Gm29216 Axl Fam107b Rtl8a Cdk2ap1 Cuta Gbp2b Sstr2
Pla2g5 Gdf7 mt-Nd4 Lepr Nfatc1 Tuba4a S1pr1 mt-Co2 Epas1 Tsc22d4 Ptbp1 Tspan31 Aldoa Cend1 mt-Nd4l Gm15042 Slain1 Csf1r Clstn1 Npy Itpr2 Basp1 Tcn2 Cpd Clu
Bop1 H2ac15 Scn1b mt-Nd5 Wwtr1 Ier5l Gsn Ogn Pdgfa Klhl42 Atf4 Ramp2 Lamr1-ps1 Actb Cyyr1 Rpl18a GM10717 Rmnd5b Slc1a3 Kcnip4 Tmem123 Nfe2l2 Igfbp7 Cpt1a Gabra5
Rell2 Fmod Mustn1 Cebpb Sox10 Gabbr2 GM10719 Pak1 H1f4 Omg Mif Gm2a Dexi Lrp10 Pdzrn3 Tcim Cdh3 Syn1 Mbp mt-Co1 Mrps15 mt-Atp8 Slc13a4 Stambpl1 Lrrc4b
Alas1 Ptov1 Lgals1 Srd5a1 Neurod2 Elob Vcam1 Ugt8a Gm28661 Cux1 Txnip Slc13a3 Lars2 GM10800 Agpat1 Dynlrb1 Wfdc1 Prelid1 Ergic1 Itga1 mt-Atp6 Eef1a2 C3 Rpl23a Arhgap1
Fcgr2b Gm28557 Gm6214 Praf2 Zdhhc6 Grina Camk2n2 Gltp H2bc8 Slc25a39 Myl12b Higd2a Adgra2 mt-Cytb Pltp Oxa1l Slc38a3 Slc6a8 Tuba1b G6pdx Ednrb Ifitm3 Olig1 Dad1 Syngr3
Rac1 Arpc1b Serping1 Cox6a2 Srgn Mt2 Nedd9 Golph3 Tecr Cck Bptf Pdgfra B4galnt1 GM10722 Rhoj Rnf208 Tlr3 Sparcl1 Vim Lgmn Cfl1 Cox6a1 Jup Btd Lrrn1

Down-regulated or lower (250):
2810039B14Rik, 4930431P19Rik, 4930518I15Rik, 4931422A03Rik, Abcc12, Adamts16, Adamts3, Adamts7, AI593442, Akap8, Akr1cl, Anapc7, Ankle1, Ankrd16, Ap1ar, Apeh, Arfgap2, Arfrp1, Arglu1, Arl2bp, Atg14, Atpaf1, AW011738, BC025920, BC030499,
Bcas2, Bcdin3d, Blzf1, Brd8, Brpf3, Btg1, C030048H21Rik, C2cd5, Caprin2, Card10, Cars2, Catsper4, Cchcr1, Ccng2, Cdadc1, Cdh7, Cdkl2, Cenpc1, Cenpl, Cenps, Cep295, Cep57, Cherp, Clip4, Col2a1,
Cox14, Crocc, Cryzl1, Ctf2, Cwc22, Cwf19l2, Cyld, D430019H16Rik, D930020B18Rik, Dclk2, Dclre1b, Dcun1d1, Ddit4l, Ddx10, Dgki, Dock4, Dvl2, Dync2h1, Dzank1, Eed, Eef1b2, Ehbp1l1, Ei24, Eif5, Emc9,
Emg1, Erh, Etfa, Exosc8, Fam168b, Fam184b, Fam50a, Fbf1, Fbxl22, Fbxo5, Fcrl5, Fnbp4, Foxr1, Frat2, Gabpb2, Gabra4, Galc, Gba2, Get4, Glmn, Glrx2, Gm10548, Gm10654, Gm14391, Gm15542,
Gm15613, Gm28043, Gm4707, Gmcl1, Gtf2a2, Gucy1b1, Hdhd5, Hmcn2, Hnrnpc, Hook1, Ice1, Il1rapl1, Ilf3, Ilkap, Ipp, Kat6b, Kbtbd11, Kcnab1, Kcnt1, Kif15, Mpp1, Kif28, Klhl12, L3hypdh, Lca5,
Ldhb, Lhfpl4, Lrit2, Lrp13, Lrp1b, Lrrc45, Lrrc75b, Luc7l2, Luc7l3, Mbtd1, Mbtps2, Mccc1, Megf8, Mettl25b, Mpnd, Mrps10, Mtf2, Mtfr2, Mtrnr2l7, Myo1b, Mzf1, Ndufb2, Nek2, Nfatc3, Nle1,
Nlrp10, Npy1r, Nsd2, Nudt18, Ociad1, Oxsm, P3h3, Pabpc5, Paip2b, Pate14, Pcca, Pcdha2, Pcmtd2, Pdyn, Pex11a, Phactr3, Phykpl, Piga, Pld6, Pnisr, Ppp1cb, Ppp1r9b, Preb, Prima1, Qtrt2,
Radil, Rev1, Rint1, Rnf5, Rnft2, Rps13, Rps21, Rsf1, Scube3, Seh1l, Senp7, Sfi1, Slc35f5, Slf1, Smarca1, Smn1, Snhg11, Snhg16, Snrnp70, Sptb, Sptbn4, Srsf5, Ssbp1, Stag1, Stap2,
Stk32c, Strc, Stx16, Suclg1, Taf11, Tardbp, Tas1r3, Tbc1d14, Tdrkh, Tfam, Tia1, Tiprl, Tlcd5, Tmcc2, Tmem191, Tmem67, Tmprss9, Tnk2, Traf3ip2, Trank1, Trim39, Trip4, Trmt10a, Trp53rkb, Trpc4ap,
Tsga10, Tyk2, U2af1, Ube2e1, Ube2h, Ubxn11, Uchl4, Unc5c, Vwa3a, Wdr59, Wsb1, Wwc1, Rad51, Ywhae, Zbtb8os, Zcchc10, Zfp212, Zfp445, Zfp664, Zfp692, Zfp791, Zfp972, Zfyve27, Zscan25, Zzz3

Study: GSE118473
